Set: CPC006 NCIH2073 6H-BRD-A31107743-0.09
Species: Homo sapiens
Database: Enrichr library LINCS L1000 Chem Pert
Set type: genes differentially expressed after treatment with a drug or compound
Resource: https://clue.io/

Up-regulated or higher (107):
ABCA4 ACTL7A ADH5 AGPAT5 AHR AKR1C2 ASRGL1 BIRC2 BTF3P11 BUB1 C1GALT1 C2CD5 C5 CALM1 CAPRIN1 CASC3 CAV2 CBLL1 CCDC87 CCL25 CDHR1 CDK10 CFLAR CFP CHEK1
CLDN7 CLPP CNTN1 COLEC10 COLGALT2 COPS7A CORIN CSDE1 CYB5A DAAM2 DAG1 DCAF10 DDX49 DENND2D DIO3 DNAH9 DNMT3L EHD2 EIF3M ENTREP3 EPHB2 EZH1 FAAP100 FAM131B FDFT1
FSCN1 FTSJ1 GATD3 GM2A GOLGA2 GRIK1 GRM4 HK1 HLA-DMB HPRT1 HPX HTR2C HTR3A HUS1 IFT122 IGFBP1 IGHM KAT7 KAZN KHDRBS3 KIF15 KLHDC2 LINC03124 MAGI1 MAIP1
MAP2K2 MPP3 MTMR7 MVB12B NBR1 NCR3 NPBWR2 NPM1 PDLIM1 PMP22 PNLIPRP2 PRKAG2 PRY RARB RETREG2 RHOV SNCA SPAG1 ST3GAL6 STXBP2 TEFM TFEB TGFB1 TKFC TRMO
URI1 VWA7 XPO7 ZNF821 ZNF83 ZNF862 ZNF91

Down-regulated or lower (73):
- APBB2 (amyloid beta precursor protein binding family B member 2)
- CAPZB (capping actin protein of muscle Z-line subunit beta)
- BFSP2 (beaded filament structural protein 2)
- CYLD (CYLD lysine 63 deubiquitinase)
- MELK (maternal embryonic leucine zipper kinase)
- NIBAN1 (niban apoptosis regulator 1)
- CDC14A (cell division cycle 14A)
- C19orf53 (chromosome 19 open reading frame 53)
- C14orf93 (chromosome 14 open reading frame 93)
- PKLR (pyruvate kinase L/R)
- CCL18 (C-C motif chemokine ligand 18)
- GNA12 (G protein subunit alpha 12)
- RAB11FIP2 (RAB11 family interacting protein 2)
- KERA (keratocan)
- HAVCR1 (hepatitis A virus cellular receptor 1)
- ZNF586 (zinc finger protein 586)
- BNC2 (basonuclin zinc finger protein 2)
- CDV3 (CDV3 homolog)
- BEND5 (BEN domain containing 5)
- CETN3 (centrin 3)
- APBA1 (amyloid beta precursor protein binding family A member 1)
- CPNE6 (copine 6)
- HLF (HLF transcription factor, PAR bZIP family member)
- SLC35F6 (solute carrier family 35 member F6)
- AOX1 (aldehyde oxidase 1)
- CSNK2A1 (casein kinase 2 alpha 1)
- IDH2 (isocitrate dehydrogenase (NADP(+)) 2)
- LYRM1 (LYR motif containing 1)
- EHMT1 (euchromatic histone lysine methyltransferase 1)
- SOX11 (SRY-box transcription factor 11)
- CNGB1 (cyclic nucleotide gated channel subunit beta 1)
- CRK (CRK proto-oncogene, adaptor protein)
- HLTF (helicase like transcription factor)
- PPP2R5B (protein phosphatase 2 regulatory subunit B'beta)
- ACSBG1 (acyl-CoA synthetase bubblegum family member 1)
- ATF4 (activating transcription factor 4)
- ASB4 (ankyrin repeat and SOCS box containing 4)
- CASP6 (caspase 6)
- ARL3 (ARF like GTPase 3)
- AURKA (aurora kinase A)
- AP1M2 (adaptor related protein complex 1 subunit mu 2)
- NOTCH1 (notch receptor 1)
- ASMTL (acetylserotonin O-methyltransferase like)
- ADAM17 (ADAM metallopeptidase domain 17)
- GHRHR (growth hormone releasing hormone receptor)
- CDC25B (cell division cycle 25B)
- DICER1 (dicer 1, ribonuclease III)
- CD6 (CD6 molecule)
- NXT1 (nuclear transport factor 2 like export factor 1)
- ATF5 (activating transcription factor 5)
- ESRRA (estrogen related receptor alpha)
- LINC01565 (long independently transcribed non-coding RNA 1565)
- KRT12 (keratin 12)
- DNAJC9 (DnaJ heat shock protein family (Hsp40) member C9)
- EPHB1 (EPH receptor B1)
- CHRNA3 (cholinergic receptor nicotinic alpha 3 subunit)
- HADHA (hydroxyacyl-CoA dehydrogenase trifunctional multienzyme complex subunit alpha)
- ID4 (inhibitor of DNA binding 4)
- DPY19L2P2 (DPY19L2 pseudogene 2)
- ZNF287 (zinc finger protein 287)
- CCL5 (C-C motif chemokine ligand 5)
- IFT74 (intraflagellar transport 74)
- TADA3 (transcriptional adaptor 3)
- FKBP1A (FKBP prolyl isomerase 1A)
- KCNK15 (potassium two pore domain channel subfamily K member 15)
- COPZ2 (coat protein complex I subunit zeta 2)
- AKR1C3 (aldo-keto reductase family 1 member C3)
- ZNF669 (zinc finger protein 669)
- FAM50A (family with sequence similarity 50 member A)
- EML3 (EMAP like 3)
- TMEM97 (transmembrane protein 97)
- CORO1A (coronin 1A)
- BBIP1 (BBSome interacting protein 1)
